MCM6
Homo sapiens, Harmonizome dataset LINCS L1000 CMAP CRISPR Knockout Consensus Signatures

minichromosome maintenance complex component 6. The protein encoded by this gene is one of the highly conserved mini-chromosome maintenance proteins (MCM) that are essential for the initiation of eukaryotic genome replication. The hexameric protein complex formed by the MCM proteins is a key component of the pre-replication complex (pre_RC) and may be involved in the formation of replication forks and in the recruitment of other DNA replication related proteins. The MCM complex consisting of this protein and MCM2, 4 and 7 proteins possesses DNA helicase activity, and may act as a DNA unwinding enzyme. The phosphorylation of the complex by CDC2 kinase reduces the helicase activity, suggesting a role in the regulation of DNA replication. Single nucleotide polymorphisms in the intron regions of this gene are associated with differential transcriptional activation of the promoter of the neighboring lactase gene and, thereby, influence lactose intolerance in early adulthood. [provided by RefSeq, May 2012] (NCBI Entrez Gene Database, 4175)

Link: https://ncbi.nlm.nih.gov/gene/4175
Set type: gene perturbation
Association: gene-gene associations by differential expression of gene A following perturbation of gene B
Measurement: gene expression by L1000 assay

Increased expression (249):
CXCL13, IFITM1, LXN, MXRA7, IFI27, CCND2, FGF13, CD320, ST6GALNAC2, IFI44L, GRB7, IFIT1, PLK2, KRT5, KRT17, NPIPB3, PTN, TPSAB1, FKBP11, MTF2, CD81, STK26, KRT14, GPM6B, EMP1,
FN1, SERPINF1, CXCL10, TBX3, FABP5, IRS2, BASP1, ECM1, IFI6, MICAL2, SFN, TFPI2, XAF1, S100A11, MID1, CEACAM6, SMURF2, WASL, INPP4B, GPX1, ASS1, ADIRF, CEACAM1, MYLIP, OAS1,
TAX1BP3, GRB10, ARHGAP29, UAP1, DSP, GMFG, SAT1, PLAT, SLC26A2, APOD, CLGN, CAPN3, ATP8B1, ARHGEF6, ITGAM, SCGB2A2, COCH, COG7, ISG15, RPS4Y1, CD44, PTK2B, GNA11, CD34, JMJD6,
PCK1, CTH, S100A2, IFITM2, CTBS, TGIF1, MRPS30, MT1M, LIF, CD9, RAB13, CNIH4, PENK, MMP1, RGS1, MBL2, S100A14, CHIC2, NPC2, CFB, TFAM, CCNB1IP1, KRT7, MAP7, HDHD5,
CD69, PTPRD, CD99, EIF1AY, GTF2H5, RAI14, ABCG1, FAR2, LPAR1, PDGFA, CCDC92, TPST2, INHBA, PTER, LYRM4, DCT, MET, MBOAT7, PRSS23, ARL6IP5, ABCD3, SLC16A6, RTP4, CENPU, SLC35F2,
CNN3, HMOX1, PAK1, PHLDA2, USP18, RAMP1, ENC1, S100P, MT1X, TSC22D1, H2BC12, ABAT, ASXL2, ACOT9, P4HTM, GZMA, DDAH1, SDHC, PJA1, E2F3, BAG2, RBL2, CRYL1, GPRC5A, PLAAT4,
CDKN2A, GLUL, MAF, TMEM158, LAMC2, MLPH, ECI2, TSPAN13, SMARCD3, KRAS, CHP1, CAST, CAMKK2, ZNF160, OASL, CYTL1, RSRC1, IFIT2, SERPINH1, C1QB, SPRED2, NNMT, ESRP1, YBX3, PRKCB,
RND3, ATXN10, KLRK1, SGPL1, IL6R, OSBPL8, AMACR, NOTCH1, KRT6B, RBPJ, RSAD2, TARS1, ARPP19, FAM30A, SLC2A3, ALOX5, MAOA, SDCBP, NPY, PDE4DIP, DMAC2L, RIGI, RHOBTB3, KIF5B, INSL3,
SV2C, NPY1R, PRSS8, TMEM260, SKP2, RNF167, HMGB3, DNAJC12, TNFSF10, DAAM2, BTG3, ALDH1A3, RGS2, SLCO2B1, ADAM10, NRIP1, AAMDC, RACGAP1, SIRT3, CELF2, AVIL, GADD45A, ADGRF5, PRPS2, DUSP10,
IER5, CLEC11A, CPA3, TRIP6, HES1, ATP6V1E1, DKFZP586I1420, GMFB, GJA1, MNT, PHF20L1, UCK2, RBM3, GOLIM4, GSS, APOC1, GGH, AKR1B1, SEMA6A, DENR, VEGFA, IFIT3, INHBB, NBL1

Decreased expression (250):
SSBP2, AKR1C3, IGFBP2, LYZ, ALCAM, COL9A3, EEF1A2, ROBO1, MYBL2, UCP2, ADAT1, ALDH1A1, XIC, H1-10, KYNU, HYOU1, C7, IDH2, MEIS2, SLC6A8, CD40, LYN, CLU, WNT5A, LGALS13,
DMD, ERBB4, BMP6, TBC1D9, IFRD2, MDFIC, CST3, PSMC3, HBB, MTUS1, TFRC, PDGFD, PTPRZ1, ADGRL2, NR2F1, NUSAP1, CXCL12, ARHGAP32, NCOA3, COL18A1, AURKB, UBE2E3, PRPF4, FZD7, BAX,
GUCY2C, ADM, AKR1C1, FRY, ADGRE1, GATM, DDX21, SRC, CHST1, CASP10, MAN2A1, EFEMP1, FABP6, RRS1, PLEKHJ1, PLN, EPB41L4B, EIF5A, CSF2RB, OBSL1, DEPP1, FBP1, GPC3, NCAPD2, CADM1,
FLNA, TSPAN8, AVEN, CPVL, GPC1, NQO1, ARID4B, DENND2D, ODAM, DUOX2, CES1, TPM2, NTS, FGFR3, COLEC11, TFDP1, MYRF, TCEA1, SLC7A11, DPYSL3, CA9, KIF2C, IL1R1, FILIP1L, ZEB1,
PPBP, EHHADH, PMM2, IGFBP5, KIF11, REG1A, CCN2, RPS6KA1, CCNB2, DPYD, EIF5, COQ8A, AKR1B10, IER2, BMP4, HNMT, NMU, CDK9, GNA14, S100A8, COXFA4L2, PLCB1, SET, DCUN1D4, OIP5,
AOX1, NREP, HNRNPAB, LAMP5, HYAL1, RGS13, NELL2, SLC26A4, WDR7, CD36, CLDN10, MKI67, TGFB1, PTGS1, F3, ILK, ACAT2, MARCKS, HIP1, SLC12A1, LEPR, RBMS1, PDE8B, GAS1, NCAM1,
HOXB6, ORC1, CTSZ, PLSCR4, HOXC6, MGAT4B, UMOD, TP53I3, PPDPF, HHEX, VNN1, KLHDC8A, COL1A2, SLC2A4RG, PAX5, HSPD1, PCNT, TRIM16, LY75, CALB1, CYP1B1, EIF3J, TFF2, AKR1C2, RHOB,
IPO13, OLFM4, ZHX2, TCEAL2, RMDN3, SOX11, FAIM, TYRO3, CDH12, TFF1, VEGFB, DPP4, CXCL5, RRP12, PALMD, PEG3, TCF21, TXNIP, SRSF1, THBS1, PHACTR4, TNFRSF17, FOXC1, U2AF1, DIXDC1,
NOD2, HSPG2, EHBP1L1, TOR3A, FADS1, GSTP1, CYP27B1, ATF3, IRAG2, VAV3, CNR1, FLOT2, HPD, H2AX, HNRNPL, BCKDK, PODXL, AOPEP, TCN1, HMBS, TBC1D1, MX2, INSM1, IMPA2, UQCRC1,
BCL2A1, LIMCH1, CTNND1, SLC4A4, PRR7, ST3GAL6, POU2AF1, CLIC3, GSTT1, HLA-DOB, TPD52, TACC1, BMP7, ZSCAN31, GRB14, APOB, VOPP1, FCER1A, ASCL1, SNX7, MAPRE2, ACKR3, CD1D, CHST2, NBEA
